CPC013 HEPG2 6H-BRD-K11663430-10.0
Homo sapiens, Enrichr library LINCS L1000 Chem Pert

Set type: genes differentially expressed after treatment with a drug or compound
Resource: https://clue.io/

Up-regulated or higher (67):
- APAF1 (apoptotic peptidase activating factor 1)
- REEP4 (receptor accessory protein 4)
- ABI2 (abl interactor 2)
- PLS1 (plastin 1)
- DCHS2 (dachsous cadherin-related 2)
- BAX (BCL2 associated X, apoptosis regulator)
- MAP3K4 (mitogen-activated protein kinase kinase kinase 4)
- ALG12 (ALG12 alpha-1,6-mannosyltransferase)
- CAPN9 (calpain 9)
- NPEPL1 (aminopeptidase like 1)
- TEDC2 (tubulin epsilon and delta complex 2)
- PTMA (prothymosin alpha)
- ETV5 (ETS variant transcription factor 5)
- DHX32 (DEAH-box helicase 32 (putative))
- RREB1 (ras responsive element binding protein 1)
- DHRS7 (dehydrogenase/reductase 7)
- ALAS1 (5'-aminolevulinate synthase 1)
- ATP2B2 (ATPase plasma membrane Ca2+ transporting 2)
- KLHL35 (kelch like family member 35)
- RPA1 (replication protein A1)
- LAMA3 (laminin subunit alpha 3)
- CYP2A7 (cytochrome P450 family 2 subfamily A member 7)
- CALCRL (calcitonin receptor like receptor)
- ELK1 (ETS transcription factor ELK1)
- PSMD14 (proteasome 26S subunit, non-ATPase 14)
- NFIB (nuclear factor I B)
- ZNF91 (zinc finger protein 91)
- CCNA1 (cyclin A1)
- ZNF451 (zinc finger protein 451)
- PIK3R3 (phosphoinositide-3-kinase regulatory subunit 3)
- FAM182B (family with sequence similarity 182 member B)
- KCND3 (potassium voltage-gated channel subfamily D member 3)
- ZNF821 (zinc finger protein 821)
- DHRS12 (dehydrogenase/reductase 12)
- IFNA2 (interferon alpha 2)
- APOE (apolipoprotein E)
- BAIAP2 (BAR/IMD domain containing adaptor protein 2)
- DISC1 (DISC1 scaffold protein)
- APBA1 (amyloid beta precursor protein binding family A member 1)
- ZNF862 (zinc finger protein 862)
- BAP1 (BRCA1 associated deubiquitinase 1)
- NUCB1 (nucleobindin 1)
- CREBL2 (cAMP responsive element binding protein like 2)
- RASA1 (RAS p21 protein activator 1)
- FBXO24 (F-box protein 24)
- ANGPTL2 (angiopoietin like 2)
- ELOC (elongin C)
- ACAA2 (acetyl-CoA acyltransferase 2)
- MSX1 (msh homeobox 1)
- ATXN2L (ataxin 2 like)
- ITGA10 (integrin subunit alpha 10)
- CCDC144A (coiled-coil domain containing 144A)
- CA4 (carbonic anhydrase 4)
- CCND2 (cyclin D2)
- DLGAP1 (DLG associated protein 1)
- DMAC2 (distal membrane arm assembly component 2)
- NR0B1 (nuclear receptor subfamily 0 group B member 1)
- CD1B (CD1b molecule)
- ZNHIT6 (zinc finger HIT-type containing 6)
- CD8B (CD8 subunit beta)
- CCNA2 (cyclin A2)
- BNIP3 (BCL2 interacting protein 3)
- KCNA2 (potassium voltage-gated channel subfamily A member 2)
- NR0B2 (nuclear receptor subfamily 0 group B member 2)
- H2AX (H2A.X variant histone)
- DCLK1 (doublecortin like kinase 1)
- GAPVD1 (GTPase activating protein and VPS9 domains 1)

Down-regulated or lower (42):
- EHBP1 (EH domain binding protein 1)
- CLN3 (CLN3 lysosomal/endosomal transmembrane protein, battenin)
- UFM1 (ubiquitin fold modifier 1)
- BAHCC1 (BAH domain and coiled-coil containing 1)
- TIMM9 (translocase of inner mitochondrial membrane 9)
- PCLAF (PCNA clamp associated factor)
- DAXX (death domain associated protein)
- DMP1 (dentin matrix acidic phosphoprotein 1)
- CUL9 (cullin 9)
- DPYSL4 (dihydropyrimidinase like 4)
- ATP2B4 (ATPase plasma membrane Ca2+ transporting 4)
- DPY19L2P2 (DPY19L2 pseudogene 2)
- TGFB1 (transforming growth factor beta 1)
- CDK5RAP3 (CDK5 regulatory subunit associated protein 3)
- EP300 (EP300 lysine acetyltransferase)
- CLCNKB (chloride voltage-gated channel Kb)
- ADAMTS8 (ADAM metallopeptidase with thrombospondin type 1 motif 8)
- DTNA (dystrobrevin alpha)
- HAVCR1 (hepatitis A virus cellular receptor 1)
- EIF4A1 (eukaryotic translation initiation factor 4A1)
- WDR83OS (WD repeat domain 83 opposite strand)
- RFX5 (regulatory factor X5)
- COA1 (cytochrome c oxidase assembly factor 1)
- BBIP1 (BBSome interacting protein 1)
- CACNA1I (calcium voltage-gated channel subunit alpha1 I)
- CD81 (CD81 molecule)
- SH3BP5 (SH3 domain binding protein 5)
- BNC2 (basonuclin zinc finger protein 2)
- BEX4 (brain expressed X-linked 4)
- CCNC (cyclin C)
- ANKRD12 (ankyrin repeat domain 12)
- HLA-DRA (major histocompatibility complex, class II, DR alpha)
- KNOP1 (lysine rich nucleolar protein 1)
- HFE (homeostatic iron regulator)
- FAM149B1 (family with sequence similarity 149 member B1)
- PMAIP1 (phorbol-12-myristate-13-acetate-induced protein 1)
- DMAC2L (distal membrane arm assembly component 2 like)
- ERGIC3 (ERGIC and golgi 3)
- CHL1 (cell adhesion molecule L1 like)
- TUBB6 (tubulin beta 6 class V)
- ACVR1B (activin A receptor type 1B)
- ARHGAP25 (Rho GTPase activating protein 25)
